Gene set: BC-74-QN56_1uM
Species: Homo sapiens
Database: Harmonizome dataset NIBR DRUG-seq U2OS MoA Box Gene Expression Profiles
Description: Dose=1uM, (1S,2R)-N-[1-(2,3-dihydro-1,4-benzodioxin-6-yl)ethyl]-2-phenylcyclopropan-1-amine, Lysine-Dependent Demethylase 1A (LSD1) Inhibitors targeting KDM1A (Novartis, 76324808)
Link: https://pubchem.ncbi.nlm.nih.gov/compound/76324808
Set type: drug perturbation
Association: gene-drug perturbation associations by differential expression of gene following drug perturbation
Measurement: gene expression by RNA-seq

Increased expression (89):
MYL2, RPL31, RPS28, CCNI, NME1, TMEM160, ATP6V0B, CRYAB, RPLP2, RPL18A, MVP, SCAND1, MCM5, CDC20, RRP7A, TIMP1, PHPT1, ITGB5, TNNI3, C19orf33, HDAC5, RPS11, RPS15, PTP4A3, SPCS1,
PPDPF, CARHSP1, UBB, RPLP1, RPS5, C12orf57, COX8A, RPL28, LSM7, CD63, BLOC1S1, FAU, KISS1, RPL18, GAPDH, IFITM3, CST3, RPL35, LGALS1, SNRPB, MT2A, ELOB, RPS19, IDH3G, SNRPD2,
LINC02762, HSPB1, COX6B1, FES, GUK1, PUF60, SYTL3, RHOC, PRAF2, RPS9, KRT18, CISD3, CORO1B, MZT2B, SERF2, BSG, ARL2, IL18, CIB1, PSMC3, S100A9, NSUN5, S100A6, NTMT1, CLEC11A,
PQBP1, RHOG, CCDC85B, TINAGL1, COX5B, UBC, KRT17, FAAP20, SSR4, UBA52, PIKFYVE, SELENOM, PDXK, YIF1A

Decreased expression (30):
- MTERF4 (mitochondrial transcription termination factor 4)
- TPM1 (tropomyosin 1)
- USP39 (ubiquitin specific peptidase 39)
- PTMA (prothymosin alpha)
- ATXN2 (ataxin 2)
- UBAP1 (ubiquitin associated protein 1)
- SUMO2 (small ubiquitin like modifier 2)
- COL1A1 (collagen type I alpha 1 chain)
- SRSF9 (serine and arginine rich splicing factor 9)
- MTHFD2 (methylenetetrahydrofolate dehydrogenase (NADP+ dependent) 2, methenyltetrahydrofolate cyclohydrolase)
- NDN (necdin, MAGE family member)
- AMZ2 (archaelysin family metallopeptidase 2)
- FAF2 (Fas associated factor family member 2)
- LYSMD2 (LysM domain containing 2)
- GLS2 (glutaminase 2)
- DDX5 (DEAD-box helicase 5)
- HNRNPD (heterogeneous nuclear ribonucleoprotein D)
- CNBP (CCHC-type zinc finger nucleic acid binding protein)
- HNRNPAB (heterogeneous nuclear ribonucleoprotein A/B)
- TMEM158 (transmembrane protein 158)
- SH3BP5 (SH3 domain binding protein 5)
- NCK2 (NCK adaptor protein 2)
- PLEKHF1 (pleckstrin homology and FYVE domain containing 1)
- STRN (striatin)
- C1orf174 (chromosome 1 open reading frame 174)
- WDFY1 (WD repeat and FYVE domain containing 1)
- EIF2S2 (eukaryotic translation initiation factor 2 subunit beta)
- KIAA1671 (KIAA1671)
- P4HA2 (prolyl 4-hydroxylase subunit alpha 2)
- SMAD7 (SMAD family member 7)
